# Dolastatin-10

Organism: Homo sapiens
Source: Enrichr library LINCS L1000 Chem Pert Consensus Sigs
Set type: genes differentially expressed after treatment with a drug or compound
Resource: https://maayanlab.cloud/sigcom-lincs/#/Download

Up-regulated or higher (242):
ACOT9, ACTC1, ACTG2, ACTN1, ACTN4, ADAM19, AHNAK, ALB, ALCAM, ALDH1A3, AMOTL2, ANPEP, ANXA1, ANXA3, AREG, ARHGDIA, ARHGDIB, ARPC1B, AURKA, AXL, BAG2, BCAT1, BIK, BIRC2, BIRC5,
BUB1, CAB39, CAP1, CAP2, CAPN2, CAV1, CAV2, CAVIN1, CCN1, CCN2, CCNB1, CCND1, CD151, CD53, CDA, CDC20, CDC42EP3, CDR2L, CENPE, CLIC1, CLIC3, CLIC5, CLSTN1, CLTB, CNN2,
COL18A1, COL4A2, COL4A5, COTL1, CRK, CUX2, CXCL1, CXCL2, CXCL3, CXCL8, DAAM1, DDX10, DEGS1, DENND5A, DEPDC1, DKK1, DKK3, DLC1, DLK1, DUSP3, EBNA1BP2, EGFR, EGR1, EIF4G1, ELK3,
ELOC, EMP3, EPB41L2, EPHA2, EPS8L2, EREG, ETS1, F2RL1, F3, FAM171A1, FERMT2, FLNA, FLNB, FNBP1, FOSL1, FST, FSTL1, FXYD5, GAL, GAS2L1, GAS6, GLIPR1, GNAQ, GNB1, GPR171,
GTF3A, HACD1, HIGD1A, HOMER2, HRAS, IL1B, IL7R, ILK, INHBB, ITGA3, ITGA5, ITGA6, JMJD6, JPT1, KIF14, KIF20A, KIF5B, KLF4, KLF6, KLK10, KLK11, KPNA2, KRT14, KRT17, KRT5,
LAMC2, LAPTM4B, LASP1, LEFTY1, LOXL2, LPXN, LRRC59, LRRFIP1, LSS, MAP7D1, MBD2, MFSD12, MGLL, MICAL2, MICALL1, MMP9, MPHOSPH6, MT1E, MT1F, MT1G, MT1H, MT1HL1, MT1M, MT1X, MT2A,
MXRA7, MYBL1, MYH11, MYH9, MYO5A, MYOF, NELL2, NT5E, OSBPL3, OXTR, PALLD, PDGFC, PDLIM7, PEA15, PFKP, PHLDA1, PHLDA2, PIEZO1, PLAU, PLAUR, PLIN3, PLK1, PODXL, PPA1, PPP1R14B,
PPP2CB, PRKAG2, PRKCA, PSMA7, PSMD9, PTTG1IP, PTX3, REEP5, REXO2, RFTN1, RGS10, RHOC, RIPK2, RPS6KA2, RRAS, RRS1, RUBCNL, S100A10, S100A2, SATB2, SCUBE2, SDC2, SEC62, SEMA3C, SERPINA5,
SERPINB2, SH2B3, SLC25A32, SLC39A8, SLC7A5, SMTN, SMURF2, SMYD2, SPHK1, SRF, STK17A, TAX1BP3, TBC1D1, TCL1A, TFF1, TGFB1I1, TGFBI, THBS1, THOC7, TIMM13, TIMP1, TMEM158, TNFRSF12A, TPM1, TPM4,
TPSB2, TRAPPC3, TSPAN4, TUBA1A, TUBB2A, TUBB6, TYRP1, U2AF1, UBE2S, USP13, VCL, WDR1, WNT5B, WSB2, WWC2, ZNF185, ZYX

Down-regulated or lower (246):
ABCB6, ABHD4, AKR1B10, AKR1C1, AKR1C2, AKR1C3, AKR7A2, AKR7A3, ALDH1A1, ALDH2, ALDH3A1, ALDH6A1, AMACR, ARHGAP32, ASAH1, ASCL1, ASPN, ATAD2, ATP1B1, ATP5MC2, ATP9A, BBS1, BET1, BEX4, BHLHE41,
BNIP3L, C1R, C1S, CALCA, CANX, CAT, CBX5, CCNE2, CD200, CDC45, CDK1, CDK4, CEP57, CFB, CHEK2, COBLL1, COL3A1, CPD, CPE, CRIP1, CRYL1, CTSK, CXCL10, CXCL11, CYB5A,
CYP1B1, CYP4F3, DCAF16, DCN, DDIT3, DDIT4, DDX11, DEPP1, DHX40, DNAJB1, DNAJB9, DNAJC12, DTL, EAPP, ECHDC2, EGFL6, EIF3L, ENO2, EPHX1, EPS8, ERGIC3, FANCG, FANCI, FBLN1, FEN1,
FIS1, FMOD, FOXJ3, G3BP1, GAREM1, GATM, GCLC, GINS1, GINS2, GLRX, GNPDA1, GOLGB1, GPX2, GSTT1, HADH, HBB, HBP1, HELLS, HES1, HILPDA, HLA-DQA1, HLA-F, HMOX1, HNRNPA1, HOXA10,
HOXA5, HOXC10, HPGD, HSPA1A, HSPA6, HSPH1, ID2, IDH1, IFI44, IFI44L, IFI6, IFIT1, IFNGR1, IGFBP5, IMPA2, IRF9, KCNJ2, KDELR3, KDM5D, KHDC4, LRRC17, LTBP3, LUM, LXN, MAGED1,
MAGEH1, MCM2, MCM3, MCM5, MCM6, MDK, MELK, MGP, MINPP1, MLLT11, MORC4, MRPL49, MSH6, MSRB1, MTHFD2, MXI1, MXRA5, MYLIP, NISCH, NOP53, NOTCH3, NQO1, NR0B1, NUSAP1, OAS1,
OSER1, P4HA2, PCLAF, PCNA, PCSK5, PDE10A, PDGFRL, PDIA6, PDK3, PFDN5, PFKM, PGD, PGM1, PHGDH, PHKA2, PIR, PLCXD1, PLIN2, PLTP, PMM1, POLD3, PPFIBP2, PPP1R3C, PSAP, RAB13,
RAD51AP1, RAD9A, RANBP1, RBBP4, RFC5, RNF128, RNMT, ROBO1, RPL10, RPS4Y1, RRM1, RRM2, S100P, SCPEP1, SELENOP, SERPINH1, SFTPA2, SHMT1, SLC16A4, SLC25A6, SLC6A8, SMPDL3A, SPINK1, SPP1, SSPN,
SSR4, STAT1, SULF1, SUOX, SYNE2, TAF7, TBC1D15, TBL1XR1, TBX3, TCEAL9, TCIM, TCN1, TFDP2, THBS2, TM7SF2, TMED10, TMEM106C, TMEM135, TMEM38B, TMEM45A, TMEM97, TNFRSF11B, TOMM70, TOP2A, TOPBP1,
TPD52L1, TRIM2, TSC22D3, TSPAN6, TUG1, TXNDC9, TYMS, UBE2A, UBE2C, UBQLN2, UBR7, UCP2, UNG, USP1, VCAM1, VLDLR, VPS72, WEE1, ZBED8, ZSCAN18, ZWINT
